# Striatum Protein Module pM48 (Darkslateblue) PMID26900923

Organism: Homo sapiens
Source: Enrichr library HDSigDB Human 2021
Set type: gene signatures collected for Huntington's disease research
Resource: https://www.hdinhd.org/

Genes (47):
MIA3 CTNNB1 GGTLC3 MTRES1 GGTLC1 LAMA5 BCAM EXOG GGTLC2 LAMA4 LZIC DMAC1 GGT2P NDUFB5 RPS6 TINAGL1 DAAM2 MYH11 LAMA1 GGT3P SLC2A13 NPC1 COL4A1 GGT1 LAMB2
CLEC2L LAMA2 SLC43A2 ATP8A2 PMPCA KIAA1191 COL4A2 KSR1 YARS2 NID1 ANPEP H1-2 SLC1A5 AKTIP SLC30A9 HSPG2 ENPEP IGSF9B RETREG1 LAMC1 TSTD3P ITIH5

Study: PMID:26900923
